# BRD-K09594570

Organism: Homo sapiens
Source: Harmonizome dataset LINCS L1000 CMAP Chemical Perturbation Consensus Signatures
Set type: small molecule perturbation
Association: gene-small molecule associations by differential expression of gene following small molecule perturbation
Measurement: gene expression by L1000 assay

Increased expression (203):
FAT1, EGFR, ANOS1, HDAC4, MUC1, POMZP3, FCGBP, ZMYND10, RANBP17, DTNA, RPL23AP32, TFPI2, SRPX, RAMP3, ASTN2, LIFR, HEY1, NRCAM, WFDC2, FRMD4A, PMP2, SEMA5A, DCLK1, TTC19, C1QA,
GRIA4, CTSH, WWC1, ENTREP1, ADGRF5, DDX11, VAMP8, IGSF9B, PLGRKT, CTNND2, SLC67A1, SLC27A6, STEAP4, SPOCK2, HCLS1, NR4A2, MCOLN3, PTTG1IP, BCL7A, ESR2, HBB, BAG1, SLC39A8, USP14, PLAT,
MAGI2, NFATC1, NPHS1, MAP2K7, ARNT2, NLGN1, TRAT1, OXCT1, FUT2, DMBT1, USP20, CCDC170, CELF2, GPR143, COL4A3, ENOSF1, DNAI7, PARD6B, SPATA6, PPP2R3A, SLC35D2, RARB, TYR, C2CD2, SVEP1,
VAV1, FLRT3, ABCA3, ALOX5AP, BIRC3, SYNGR3, MET, UBP1, RARRES1, PPP1R26, CTSC, LPXN, H2AC13, PIGR, SELPLG, GPER1, NXPE3, NRXN1, SNCAIP, FBN2, GPRC5A, KLHL29, SLC4A7, ESPN, GALC,
CDC14B, SCNN1B, RNASE6, SLC35A3, NCF4, EPB41L3, HLA-DMA, FADS1, MIA, TRPM1, HLA-DQB2, PLA2G4A, PRKD3, LOC202181, PARD3, ATP4A, IKBKB, FMO2, IL33R, SYT17, ADCYAP1R1, TRADD, KRT19, DLG5, DDX60,
LAMP3, RCAN1, SSTR5, TMPRSS2, S100B, ADGRG6, CR2, ATP8B4, HLA-DRA, EMCN, LACTB2, PHYH, FMO4, PROS1, NAV2, RFTN1, KCNQ1, RUNX1, STXBP1, PLD1, WSCD1, LUZP2, RHOBTB3, PHF7, SLAMF1,
CXCL2, PRKAR2B, KIF16B, FCER2, ZFP2, FBLN5, SNRPN, SEMA3G, RUNX3, TIPARP, CGA, GPD1L, JAM2, LYZ, PRKX, HKDC1, AGMAT, OSGIN2, VPS9D1, HABP4, PRKG2, PI15, DRAM1, EPOR, CD207,
ST3GAL4, TFAP2C, WNT16, LAPTM5, INPP1, FBXW4P1, OXTR, LYRM1, KCNJ5, ITPR2, TMC6, FAM107A, ITGB2, NOS2, ARHGAP12, SLCO2A1, ACAP1, POSTN, TLX1, AKT1, SLC45A2, MSI1, PPARGC1A, DIP2A, IRAK4,
ARHGEF10, MID1, MKRN3

Decreased expression (216):
HSP90B2P ZNF395 ITGB5 STK25 PSMD5 FH FZD5 ST18 UNC5B DLK1 NR1I2 ANO1 SDF4 ASPN NUCLEOLIN COL10A1 PPP1R3A CYP2C9 EMILIN1 MYO1D TDP2 DYNC1I2 TPM3 SMTN CUL3
EFCAB14 CRTC1 AGL PRPH2 STX1A EIF4E2 NDUFA10 CYP2C19 PPP2R2A TTR AHCTF1 CSDE1 MTUS2 CHST1 ZNF324 COL11A1 TTC1 AMPD2 SYNPO2L PRKCB LAMA3 LDB2 TTTY15 POLR3B PSMD1
PADI4 EIF4B LZTR1 COMP PNLIP INTS8 GUCA1A IAPP PABPC4 SLC29A3 CHN2 GIGYF2 CACNA1H CHPF ZBTB18 CSRP3 CKAP4 PHF1 SNED1 TCF4 GAD2 PER2 ARPC2 RPL32 E2F1
MYD88 MANSC1 DDN FGFR3 PTPRN F2RL3 TTN MAPK14 NEB XRCC5 HMGCR ZXDC GYS2 TBCC NXPH3 HSD17B6 SEC62 MGAT1 ZNF668 CCN6 LEFTY1 VSNL1 COL5A2 PITX2 KALRN
CEL LY6H MOG DUSP26 EGR4 PDE6H IVNS1ABP NRBP1 DCAF6 RING1 TUBB2A MYOZ1 SAMD9 HJURP CYP2C18 GCK AFG2B SRSF5 THAP4 DACT1 SLC38A4 VPS52 JUP ASGR1 PYGM
RUSC2 MYOM2 OMD ENO3 LLGL2 U2AF2 VPREB1 CCNL2 CRKL TNNI2 VIL1 BST1 HTR2A TMEM151B C2CD2L TSPAN2 AOC1 PITX1 HDLBP PDLIM3 ZFP36L2 TRDN DMPK CTRL COL8A1
AMPD1 MTERF4 PCBP2 SOX15 APOL1 CA3 LDB3 HIC2 MSRB1 PKMYT1 RPS23 MEX3D ATP11B ARID3A MMADHC DYSF CEACAM1 RPS15A HSP90AB1 RFPL1S PJA1 SNAP29 RNF122 MAST2 FPR2
CAB39 CFL1 BDH1 PTMA PKP1 PTK7 DHX16 PLCD1 RPS26 DGKB ZNF692 PEG3 NOC2L MAPK7 MYL2 RIMBP2 PLPBP GCGR OPRK1 CTAGE9 CYP3A5 ANKH NDUFS1 YBX1 MYOZ2
PAIP2B PLA2G1B SRRM1 CLIC1 NOP10 TSC22D2 DOK4 SLC8A2 ATP2A2 KLF8 GPR22 COL2A1 NAT2 DLGAP2 CNKSR2 PPP1R12A
